Organism: Homo sapiens
Source: BioGRID ORCS
Library: Human CRISPR Library v.1.1 (CRISPRn, knockout, Cas9)
Format: Pool, negative selection
Genes scored: 17995
Analysis: BAGEL
Hit criterion: Score.1 (Bayes Factor) > 0.0
Study: Behan FM (2019), PMID 30971826

Hits (1373):
YARS1, XRCC6, WDR77, VPS28, VPS25, UBL5, UBE2I, UBA52, POLR1F, TUBB, THOC2, SSU72, SS18L2, SRSF3, SRP19, SPC25, SOD1, SNRPG, SNRPF, SNRPE, SNRPD3, SNRPD1, SNRPA1, SMU1, SF3B5,
SF3B6, SF1, SEC13, SBDS, SARS1, RUVBL2, RRM1, RPSA, RPS8, RPS4X, RPS29, RPS28, RPS20, RPS19, RPS18, RPS15, RPS14, RPL6, RPL5, RPL37A, RPL36A, RPL36, RPL34, RPL31, RPL3,
RPL26, RPL24, RPL23, RPL21, RPL19, RPL18A, RPL17, RPL15, RPL13, RPL12, RPL11, RPA3, RPA1, RHEB, RGPD6, RFC5, RCC1, RBX1, RBM14, RBBP4, RANGAP1, RAN, PSMA6, PSMA2, PRPF38A,
PRPF19, PPWD1, PPP2CA, POLR3B, POLR2D, POLR2B, POLR2A, POLD1, PLK1, PHF5A, PHB2, PHB1, PFDN6, PAFAH1B1, NUTF2, NSF, SNU13, NCBP2, NCBP1, NAA38, MAD2L1, LSM5, LSM3, LSM2, LRR1,
KIF23, KIF11, ISCU, INTS9, IARS1, H2BC15, H2BC7, H2BC3, HAUS3, GPN2, GINS2, GINS1, GGPS1, FAU, FAM86B1, ESPL1, ERVW-1, ERH, EIF3I, EIF2B5, EIF2B2, EIF1AX, EFTUD2, EEF2, EEF1A1,
DTYMK, DHDDS, DDOST, DBR1, CRNKL1, INTS11, CPSF3, CNOT3, CKAP5, CDC27, CDC16, CCT8, CCNK, YJU2, BIRC5, BCL2L2-PABPN1, BANF1, AURKB, ATP6V0C, ARIH1, ALG1L1P, PRPF8, RPS12, SF3B3, MED11,
DYNLRB1, NAPG, U2AF1, TOP2A, EIF4A3, ELAC2, HMGCS1, BRF2, CDC23, PSMG4, TCP1, ANAPC1, RPS11, DYNC1I2, VCP, PKMYT1, VARS1, DDX54, METTL16, PRELID3B, ERCC3, DCTN6, ALG11, PMPCB, CENPM,
NUBP1, SNRNP200, GINS4, KAT8, GTF2E1, PSMD11, DONSON, GTPBP4, RPS7, LYRM4, PSMB3, GTF2E2, ARL2, NOP56, RACGAP1, GUK1, PRPF38B, PRPF31, CDK1, CCT6A, ATP6V1B2, MAK16, RPL32, RPL8, PGD,
EIF2S3, SNRPB2, CDK9, EIF4E, POLR1B, PUF60, POLR3A, NARS1, DKC1, TICRR, DDB1, EIF3F, PRELID1, COPB2, NIP7, GTF2A2, POLR2G, NOP16, RACK1, ATP2A2, ABCE1, CDC42, RPS23, CHMP2A, ECD,
WDR33, CSE1L, WEE1, UBE2M, NUP85, POLR2F, CTDP1, MCM6, RPL13A, BUB3, CPSF2, CDC37, RPS3, TRIM37, GSPT1, CHAF1B, GPN1, TRNT1, ANKLE2, USP39, RPS16, XAB2, SEC61A1, RPL10A, CENPK,
PCID2, EXOSC9, MDN1, MTREX, NUF2, RTF2, LARS1, SEH1L, CTCF, SYMPK, RPS21, SDAD1, UXT, MCM3AP, COPZ1, WDR73, SUPV3L1, ATP6V0D1, SRSF2, POLR2C, ZPR1, WDR1, NSL1, NAA50, LSM7,
CIAO3, SUPT5H, PCBP2, RPL27A, RPLP1, FARSB, PCNA, ORC6, HAUS6, MCM2, RPL30, RRN3, SNUPN, MED6, NAA15, SF3A3, GTF2B, CLP1, SRSF1, EPRS1, POLR3H, PSMA7, LONP1, NOP58, COPS5,
TUBA1B, HNRNPK, EIF3A, RPL38, SACM1L, TONSL, SNW1, SRBD1, CDC7, PRMT1, ACTR2, RPF2, MARS1, TOPBP1, UBTF, PSMA1, PPP1R7, SKIC8, SUPT16H, LAS1L, ACTL6A, DDX49, NUP160, TRAPPC3, SKP1,
RPL7A, ELOB, PTPN11, SUPT6H, SART3, CENPN, EIF3CL, PSMD3, POLR2H, SRP54, NRF1, YBX1, SIN3A, DTL, DARS1, CCT3, PCYT1A, PSMB5, COPB1, KARS1, PSMD6, RPS5, PAM16, TSR2, PPIL2,
CFAP298, TXNL4B, IGBP1, CARS1, FBXO5, TUT1, CDT1, SPC24, PSMB4, CHCHD4, TIMM13, CCNA2, ALG2, ITGB1, EGFR, ALYREF, DDX18, MED20, CMPK1, NUDT21, PSMB2, KIN, NOP14, TRMT112, ANAPC10,
ANAPC4, TBCB, PMF1, EIF3D, NIFK, RBMX, HAUS1, DUT, PSMD12, CDK7, RAD17, QARS1, CHMP6, MYC, LSM4, EIF2B4, SLU7, GNL3, NHP2, RIOK1, TXNL4A, NAPA, TBCA, TSG101, UTP4,
GMPPB, PSMA5, NAT10, DHX15, SF3B4, POLR2E, CENPW, METAP1, ATP6V1C1, ALG1, PPP2R3C, SPCS3, RSL1D1, SRP68, WDR82, PSMC2, RPS27A, DAD1, H3C14, SNRNP25, NUP50, COPE, ISCA1, HSPA8, COPA,
ANAPC2, TRAPPC8, BYSL, PSMC6, DDX21, WDR12, ZNHIT2, DDX47, PSMA4, AARS1, TTC1, WDR43, MED30, SNF8, CDC45, ATP6V1A, RABGGTB, NPLOC4, TXN, PSMC3, VIRMA, RPL7, U2AF2, RPAP1, POLR3K,
WDR18, PPP1R11, MED22, DDX56, SEM1, SNRPD2, GRB2, PWP2, MAT2A, NPIPA5, SLC35B1, PLK4, RPS15A, TTC27, ENY2, RFC3, GABPA, DDX39B, H2AC14, WTAP, RSL24D1, NRDE2, HSPE1, CHEK1, PSMD14,
CCT2, USPL1, ABCB7, KPNB1, DNAJA3, PLRG1, RCL1, SAP30BP, NUP98, WARS1, TARS1, UPF2, SNAPC1, MED14, GRPEL1, RPP38, BRF1, RPL18, TUBGCP4, GEMIN6, DDX20, RBBP5, PSMB7, ACTR10, ALDOA,
DHX16, PPAN, SAE1, NEDD8, MZT1, EIF1AD, RAE1, UROD, URI1, RUVBL1, RPS9, RPL14, POLR2I, IMP3, DDX10, CDC123, SPOUT1, HEATR1, SF3B1, BUD23, EXOSC6, MCM5, AFG3L2, RMP64, ARCN1,
CHAF1A, COPS2, ILF2, EIF1, NSA2, ATP5MG, CINP, NOPCHAP1, RNGTT, H2BC4, THOC1, PPIA, POLR2K, NCAPG, TUBA1C, RPP30, COPS4, PRPF40A, DYNC1H1, BCAS2, RIOK2, UBA1, PRC1, HCFC1, CENPA,
ABT1, SNAPC2, LUC7L3, RTEL1, AQR, HARS1, CENPC, EIF3B, EFL1, XRCC5, PNPT1, TERF1, TRAPPC2, OSGEP, MTBP, MED31, BCL2L1, RPP14, WDR75, NUBP2, DERL1, HNRNPL, THOC3, UTP15, ATXN10,
STX18, CDK11A, KANSL2, RARS1, PREB, RBM25, PSMA3, HJURP, KIF18A, SLC25A3, RPA2, GEMIN5, SNRPB, INTS4, NEDD1, ZNG1C, TIMELESS, CNOT7, RRP1, AHCTF1, RPS13, PCBP1, MED17, RFC4, POLR2L,
CHERP, PES1, RNMT, CDC5L, GRWD1, POP1, POLR3F, PFDN2, METTL14, CCT7, OGT, TBCD, TPT1, FSAF1, SMC1A, SF3A1, RPL7L1, NVL, SF3A2, TOP1, RPL4, H2BC9, SDE2, LTO1, TANGO6,
729574, PGAM4, FBXW11, WDR70, MRPL48, ATP6V1D, SPDL1, RPL23A, POLE2, UTP25, TNPO3, RRM2, CDC73, MFAP1, MED28, CRCP, FARSA, KRTAP4-11, RPLP2, INTS3, RAC1, SNRNP70, ATR, UBE2C, AAMP,
NUP43, LAMTOR3, ACTB, GPS1, RPS24, PPP2R1A, POMP, DBF4, CTR9, HSCB, PSMC1, EXOSC3, EXOSC4, NOL9, NOL10, FIP1L1, PDCD11, NOC2L, TOP3A, RNF20, HYPK, DHX37, PAK1IP1, RAD51, UBR4,
GTF3C2, CCNL1, GEMIN7, POP4, SCD, POLR1A, UBA2, SRSF7, BRD7, SON, HINFP, SRP9, DPAGT1, SAP18, KCMF1, PSMB1, TSLIG1, PSMD2, DHX8, GTF2H2C, EXOSC2, UBE2D3, LIN9, SF3B2, RAD1,
CAPZB, RPL35, UTP20, FKBP1A, TP53RK, NOL6, NOP10, DMAP1, SAMM50, CHMP4B, RPP21, TUBB4B, FDX2, TSR1, CKAP2, SKA1, NDUFC2-KCTD14, BUD31, NUP133, RPAP3, PPA1, LETM1, DCTN5, THOC7, NUP214,
GEMIN8, HAUS8, COPG1, MRPL34, TAF1B, NDOR1, PTDSS1, AFG2A, POLD2, COX7B, CDIPT, THG1L, RRP9, NHLRC2, TRAPPC11, SLC9B1, CSTF3, ANAPC5, CCNH, DHX36, TOMM20, LTV1, SMC3, PRIM1, POTEJ,
SMC4, NMD3, ATP5F1C, FCF1, ATP6AP2, BMS1, PHAX, AIFM1, FAM32A, GGTLC2, MED18, ILF3, RASA4, UTP23, ELOC, CHMP3, SUDS3, CWC22, ARMC7, EIF4G2, USP5, RBM17, COQ4, NUP93, PSMB6,
NRBP1, RPL27, TRRAP, CDC20, DHFR, SNRNP27, GBF1, UBE2L3, ACTR6, MAD2L1BP, TPR, MIS18BP1, SNAPC3, MED7, PGGT1B, WDR36, SNRNP35, NOL12, PMF1-BGLAP, PELP1, AK6, ARPC4, NELFCD, EIF3G, NOL7,
DAP3, RPS6, RPS2, UBA3, TRIP13, KRTAP5-6, ZNG1A, GTF2F1, PFN1, GTF2H3, BUB1B, ZNF207, TELO2, RBBP6, YAE1, HAUS5, STRAP, H3-4, DDX51, ATP6V1G1, DCTN2, UFD1, DHFR2, RPN1, DLST,
RPL28, DUXA, CEP63, ATP5F1D, NUDC, RBMX2, POP5, TAF1C, SUPT4H1, RFC2, RBM39, NDE1, YRDC, PRPF18, FUBP1, LCMT1, SSRP1, PSEN1, VDAC1, MASTL, SBNO1, UQCRFS1, URB2, EIF6, GEMIN4,
NDUFB9, SMG1, INTS2, KRTAP9-4, TTK, MPHOSPH10, PPP1R8, LSM6, ACLY, RPS10, EIF2B3, CLNS1A, PPIL4, PPP4C, BET1, H2AC15, LIN52, GTF2F2, POLR1C, RAMAC, ATP6AP1, GTF2H1, ZCCHC9, LCE1E, MAX,
NOB1, ARPP19, CENPE, MRPS21, COPS8, BRAT1, SEC61G, HNRNPU, MMS22L, INTS7, CSNK1A1, PNO1, ARPC3, PPP2R2A, KRTAP4-4, POTEI, ALG5, RRP12, RPTOR, TPX2, BNIP3, ZWINT, OLA1, XRN2, RPP40,
H2AC16, DNAAF10, CCNC, HNRNPH1, MFN2, BIRC6, DNAJC17, SNRNP40, ELOF1, GOSR2, URM1, RRS1, DDX23, EIF2S1, MRPS14, PTP4A1, SYF2, AMD1, TBC1D3F, TCOF1, NUP107, DDX6, WDR46, EXOSC7, POLR2M,
SENP6, NUP205, SDHC, MCM3, DNM2, POLA1, ALG14, IQCB1, KRTAP5-10, SMARCA5, YKT6, MED27, SRP72, PSMG2, GTF3C1, WDR5, GARS1, EIF3C, RPE, GPN3, OPA1, RBMXL1, RNPS1, CFAP20, NGDN,
SMG6, ATP6V1E1, PPP1CB, NDUFB3, PRPF6, HNRNPM, CPSF1, TUBGCP6, ADAR, MAD2L2, FOSL1, NDC80, UPF1, TRAPPC5, MEPCE, ERCC2, NIT2, RPL37, TOMM22, TUBGCP5, PDCD7, SNX15, LCE1F, SNAPC5, NUS1,
DEFB129, TRIAP1, URB1, QRSL1, TIMM9, MRPL24, CCT5, PGK1, ERLN, USP10, PSMC4, BCCIP, MAGOH, BRIX1, ATP5PD, EFR3A, PPP1R15B, CDC6, UBB, CIAO2B, MTOR, FNTA, DDX5, TMA16, SRRM1,
POM121C, NAA10, EAF1, PISD, SFPQ, PSMG3, EIF5A, ATP5PO, BUB1, NPAT, EXOSC5, ACO2, EXOSC8, NLE1, POLR1H, PSMD13, SRPRA, KRR1, SLC4A7, NAA20, UTP18, MED12, DSN1, ORC3, EAPP,
MRPL45, UQCRC1, ALG13, RRAGA, OIP5, PDRG1, CCAR1, CENPI, SPDYE1, DDX41, MED10, CRKL, RPAP2, DNAJC11, NUP155, ISG20L2, CTNNBL1, RPL35A, MED19, METAP2, ALG10B, SRFBP1, PRB1, MRPL58, FKBPL,
MRPL43, PSMD1, YJU2B, ZRSR2, KANSL3, TRAPPC1, CUL2, XPO1, LSM11, IFITM3, PKM, FAR2, SLBP, ATRIP, PSMG1, BPTF, MRPL10, SKA2, EIF2S2, CHMP7, PDPK1, MED29, U2SURP, SSB, WDR3,
DNAJA1, TIMM44, RBM8A, GINS3, TAF1, TARDBP, MRPL20, H2BC13, TAF1A, GOLT1B, RINT1, INTS8, CSNK2B, MRPS18A, PFDN1, TTI2, TOMM70, MCM4, RNF103-CHMP3, DIS3, MRPL28, RGS13, RTTN, NUP153, SMC6,
TIPIN, TEX10, NDUFS5, POP7, ASCC3, GPKOW, MYH9, ICE2, EIF4A1, SLC25A5, SRRT, ZNF98, MRPL11, UBE2S, EIF4E2, RBM19, DHX9, ZNF407, HIKESHI, RFT1, HTATSF1, BARD1, TMEM183A, SUMO2, DCUN1D4,
POLE, TOMM40, RAD51C, ACIN1, FAM133B, DDX3X, TRAIP, MCTS1, MVK, WBP11, ARF4, SCFD1, POLR3C, FXN, ATP6V1F, PTTG1, TUBG1, NUP54, MED26, LRRC37A3, KCTD9, PPP1R2, VHL, THOC5, AIRIM,
COX17, SUCLA2, RRP15, VPS37A, FAM177A1, KNTC1, RFPL4AL1, RABGGTA, NUP88, SDHB, MAP3K7, RBM22, KRTAP5-8, CMC1, MRPL57, IGLON5, UBE2G2, EED, RANBP2, HDAC2, EIF5AL1, RRAGC, NOC4L, PRKAG1, RNPC3,
SRP14, AATF, GNL2, EWSR1, PTPN23, THAP1, PRKRIP1, AKTIP, SMARCE1, CACTIN, NAE1, PDCD5, ZNF335, ZBTB17, KRTAP21-1, BOP1, PYROXD1, RFC1, MIX23, DCTN3, POU5F1, BACC1, DDX46, DGCR8, ATP6V0B,
UPK3BL1, CIAPIN1, ATP5F1A, KRTAP5-11, TBL3, SRCAP, MED9, RAD21, SVBP, NUFIP1, RPL22, MT1E, CMTR1, ZBTB11, RMI1, ARID2, UBE2V1, RPP25L, ETF1, TTI1, RRP7A, H2AC17, TAF12, ECT2, ORC4,
MRPL36, GTF2A1, SLC39A10, PABPN1, ELP4, POLR1D, PWP1, PPP1R12A, POTEM, ADSL, ELP3, TRMT10A, GGTLC1, DDX52, LCE2D, CEP44, SNAPC4, CNOT1, ATAD1, STX4, BCLAF1, GAR1, TUBGCP3, SASS6, ADH5,
PKN2, AKR1B15, FBXO11, INO80, IDI1, VTI1B, TAF6, MED21, PTPA, AGR3, GEMIN2, HAUS7, EIF5, ASH2L, RAB6A, DEFB103A, HSBP1, BANP, POLA2, RELA, MRPS33, AKIRIN2, RPLP0, GSTT2B, FRG2C,
ICE1, NCAPH, DDX24, DHPS, CHMP5, RRP36, COX19, SETD1A, H3C13, KRTAP19-6, PARL, SEC63, CIT, IARS2, MRPL35, KRTAP12-4, UBA6, PPIAL4G, RPS19BP1, MS4A7, RAD9A, CNOT9, PNN, PSMF1, XRN1,
TUBGCP2, CIAO1, GOLGA6A, RWDD4, SRSF10, TFDP1, KRTAP5-7, CHORDC1, TFIP11, EIF3J, IDH3A, ATP1A1, TRPM7, ARGLU1, HMGA1, CTU1, TBL1XR1, DHX38, NOL8, PRORP, RGPD2, PRAMEF5, OGDH, GLMN, AURKA,
SEL1L, UTP14A, ARHGAP11A, BRD4, DROSHA, ATP5PF, TCP10L2, ZNF285, MCRS1, ZC3H8, TXNRD1, MRPS10, UBE2NL, NDUFA11, EEF1B2, SHQ1, LAGE3, MRPS11, COX6B1, CCDC77, YIPF3, EGR2, YTHDC1, NDUFS2, CYP3A43,
STAMBP, LLPH, ACSL5, VNN2, CEP135, PSMD8, ORC1, INS, NDUFA8, MTPAP, SDHD, H3C15, DMRTB1, CPAMD8, ANGPTL5, KAT2A, HNRNPF, HDAC3, OTOP1, MIS18A, NFYB, ATP6V1H, PSMD4

Screen: Cell-essential genes in HSC-4
Genes with a Scaled Bayesian Factor (BF) greater than 0 were identified as fitness genes (hits) for this cell line in this CRISPR screen. The modified BAGEL analysis computed gene-level BFs by the sgRNAs by averaging them instead of summing them. A 5% FDR threshold was used.
Cells: HSC-4 (Oral Squamous Cell Carcinoma Cell Line)
Setup: Timecourse, 14 Days
Phenotype: cell proliferation
